Gene list: CPC020 MCF7 6H-BRD-K35458079-10.0
Species: Homo sapiens
Database: Enrichr library LINCS L1000 Chem Pert
Set type: genes differentially expressed after treatment with a drug or compound
Resource: https://clue.io/

Up-regulated or higher (16):
- DBI (diazepam binding inhibitor, acyl-CoA binding protein)
- DDX4 (DEAD-box helicase 4)
- EXT1 (exostosin glycosyltransferase 1)
- IDUA (alpha-L-iduronidase)
- IL13RA1 (interleukin 13 receptor subunit alpha 1)
- IL16 (interleukin 16)
- ITPR1 (inositol 1,4,5-trisphosphate receptor type 1)
- KAT8 (lysine acetyltransferase 8)
- MLEC (malectin)
- PLEKHH3 (pleckstrin homology, MyTH4 and FERM domain containing H3)
- POLR2I (RNA polymerase II subunit I)
- PSMD10 (proteasome 26S subunit, non-ATPase 10)
- PWP1 (PWP1 homolog, endonuclein)
- RALGDS (ral guanine nucleotide dissociation stimulator)
- TBC1D1 (TBC1 domain family member 1)
- TM4SF1 (transmembrane 4 L six family member 1)

Down-regulated or lower (18):
DHRS2, GABRP, GNAI3, ABHD5, GYS1, HADHA, DHRS12, BAZ2A, AKR1C1, ASMT, BICD1, CD7, CASP10, PLSCR1, IGFBP1, ARHGAP35, ABCA5, BIRC3
